BRD-K90133009
Homo sapiens, Harmonizome dataset LINCS L1000 CMAP Chemical Perturbation Consensus Signatures

Set type: small molecule perturbation
Association: gene-small molecule associations by differential expression of gene following small molecule perturbation
Measurement: gene expression by L1000 assay

Increased expression (249):
KIF16B, CEP112, TMCC1, HSD3B1, CARD10, RHOBTB2, SERPINB9, MTRR, KCNMB4, LGALS1, RET, SAMD4A, CCIN, SOWAHC, MTUS1, NDNF, HELLS, EPB41L3, RAPGEF5, PTCH1, SACS, SPRY4, ANKRD28, FAM13B, TRADD,
DENND2A, SDHA, CHST5, KHDRBS3, C1orf21, CTSC, ACSM1, TRIM9, ALDH1A3, NR2F1, TCF7, FKTN, FOXF1, PPEF1, SLC26A3, TFPI2, GSTCD, CHRNA6, CCNJL, CDH5, HOXD1, HSPA12A, GGTLC1, C6orf15, LY6G6C,
ACE2, MAB21L1, RIMS2, EDN1, PPP1R14D, NLGN1, ERC1, ALLC, WWC1, RPL23AP32, BPY2, PXMP4, DRD2, POLR1B, LAMC3, ICAM1, CCDC82, RFTN1, ADAMTS12, KRT1, P2RY6, CPA4, DCHS1, BMP5, CIAPIN1,
CHRNA9, PLIN2, RAI14, SYNJ2BP, NDUFS6, PCDHGC3, CYTH4, MAGI1, TOX, QPCTL, WWTR1, SGCE, PGRMC1, RRAD, LPCAT1, BCL3, NFIB, SLC75A1, SYNPO, NDE1, ASTN2, NECTIN3, GRIN2A, DACH1, FLRT3,
G6PC2, ARHGEF10, SLC17A1, CXCL14, PNMA2, LIMS1, CISH, MOB3B, SLC4A8, GALNT6, DPP4, MID1, HAUS2, ETV3, CRHR2, EFCC1, TM4SF1, ZMAT4, RORB, WNT1, FSTL1, AXL, POLR3G, DRAM1, SIGLEC1,
LPP, SPTLC2, GPR157, GGT1, ABCD2, ZNF611, CNTNAP2, MBTD1, SEPTIN10, NDUFAF7, GDAP1, MVK, ZBTB24, TUSC3, RBPMS, PRPS2, ETV4, PLK2, GUCY2C, MAPK7, AMACR, SLC34A2, KRT2, INPP4B, ACVRL1,
PTK2, HNRNPAB, ETV5, CHODL, RBMS2, OGG1, PTPRE, SPRY2, ARHGDIB, SFTPB, SLC27A6, SLF2, TAS2R8, FRMPD1, KCNIP1, STX2, TYRP1, LIMCH1, LOC202181, ATP1A2, PARM1, OCM2, WRNIP1, NR5A1, CDKL5,
SCN8A, FBLN5, LORICRIN, FZD2, FAR2, REL, TNIP2, EEA1, CYB5A, ATR, APBA3, GLP2R, FUT8, KRT38, OAS3, ABLIM3, GPR39, TWNK, HOXA7, SLC22A13, ABCB1, TFAP2C, GLI2, CMA1, ARFGEF2,
MVB12B, KCNJ9, STAB1, DSC1, NME6, SCIN, TH, RLBP1, SLC39A8, ABL2, COQ7, DSG1, LAMA2, MYRIP, PNPO, EDNRB, MMRN2, TBXT, IL20RA, LCE2B, CHP2, ZFP2, TRPM3, CCDC47, LAS1L,
CNDP2, CABP5, SDC3, LRRC19, SFTPA2, DSN1, OR10H3, WBP4, HEPH, SEC31B, HOPX, ZNF721, XRCC2, FLVCR2, IRX4, KLHL28, SEC14L5, ABLIM1, FGL2, DELE1, GABRE, PGGHG, FTO, MICAL1

Decreased expression (190):
DHPS, PLCG2, SEC13, ASH2L, MED20, RAG1, SRF, CYP2E1, NAA50, APH1B, BECN1, PAX9, NUP133, THOC1, DLX5, FGF7, COMP, CLSTN1, RRAGA, DYNC1I1, P4HA2, MUC5AC, SLC27A5, H1-2, NDUFV2,
PDE4DIP, PPP1CA, AARS1, MXD1, ADAMTS2, HOXD10, CASC3, FOCAD, CDK2AP2, AIP, DGCR11, C11orf24, LRRC15, ULBP2, POFUT2, GYS1, CGREF1, CORT, DEDD, ZBTB5, KDM2A, SHMT2, ABCB6, SCMH1, IFNB1,
BST1, SRP54, TMED1, SLC35A1, LUC7L, RBM23, RAF1, NIPSNAP1, CSN1S1, CLEC5A, COL11A1, CLK3, UBE4B, RBM4, MLX, ZBTB14, SRRM1, PBX2P1, PHGDH, LRRC47, LOX, PSMB1, F5, KAT5, GFPT1,
IBSP, LRP1, S100A4, WTAP, PPP1R8, PKD1, HLX, TTC4, WRAP73, WASF2, ESD, ADRB3, PLOD2, PSMB4, H2BC21, ALG6, GNL1, TYK2, CCS, NEDD8, CSDE1, ETFA, FXR2, FPR1, GTF2H5,
PRUNE1, RPL34, SRPRB, GRB14, KIF25, TINF2, C1GALT1, NSFL1C, SLC36A1, ESPL1, UAP1, MYBPC3, CPSF4, TCN1, DEPTOR, ASCC1, SART1, SQOR, WIPF2, GCHFR, ATP8B2, POLDIP2, ZFP36L2, NRDC, RBM15B,
KDELR2, ATXN10, TUT1, ADA, ACBD3, GPX7, TIAL1, RNF141, DCPS, TAF12, SF3B2, ZFPL1, GRHPR, DLGAP1, TREM1, CTSB, COQ3, HNMT, VEGFC, RAB2A, UBE2V1, EBAG9, JAG1, IFNG, DCTN3,
SMC4, MAGED1, ERMP1, F11, CDC25A, USP16, GPNMB, MLXIPL, TSPYL5, FURIN, HDDC2, NUPR1, HSD17B3, FIP1L1, NUDT1, SLC43A1, MED8, VAPB, HROB, HCFC1, LRRC40, NOTCH2, HS3ST1, TSPOAP1, TNPO2,
KRT24, ELK1, DGKB, PLPPR2, RTN3, CPSF1, GCDH, HSPB7, TBC1D2B, RBM4B, POLDIP3, YJU2B, MAPK6, LMTK2, MAP1A
